Organism: Homo sapiens
Source: Enrichr library LINCS L1000 Chem Pert
Set type: genes differentially expressed after treatment with a drug or compound
Resource: https://clue.io/

Up-regulated or higher (83):
ITGA4, PTPN21, EMX1, RBM15B, REEP4, ERLIN1, WNT7A, DCAF10, CPD, WSB2, RFX1, MEIS3P1, NOTCH1, ADD3, IMPDH1, TJAP1, RPL18, C2CD5, MVB12B, MAP2K2, ARID4B, EPOR, TAX1BP1, PRX, BTF3P11,
CHAC1, CYP2E1, ADH5, EDA2R, SOX11, IL22RA1, CLOCK, CDH3, FBXO9, JMJD7, IGF1R, RFPL2, CCL25, C5, KLHL35, SLC27A3, MTMR7, ATP1A1, PHKB, COL8A2, ADCY2, CDHR1, GRIK1, RPA2, SNCA,
PPP1R14B, AP2S1, CRY2, PPCDC, PPP2R5D, JUN, DBH, AKAP13, RREB1, APOE, ARID5A, MELK, GRID2, PLXNA1, NPEPL1, UBE2C, SPINK2, SERPINB13, NBR1, ASRGL1, AMDHD2, PKLR, MT1G, LRPAP1, GRIN1,
ENTREP3, IGHM, IL6ST, RPA1, SRC, HINT1, NCR3, MNAT1

Down-regulated or lower (28):
- CLTB (clathrin light chain B)
- BAIAP2 (BAR/IMD domain containing adaptor protein 2)
- CCDC33 (coiled-coil domain containing 33)
- GPATCH8 (G-patch domain containing 8)
- KYAT3 (kynurenine aminotransferase 3)
- EPS8L1 (EPS8 signaling adaptor L1)
- CRB1 (crumbs cell polarity complex component 1)
- ATXN7L1 (ataxin 7 like 1)
- GH1 (growth hormone 1)
- FN1 (fibronectin 1)
- HLA-DMA (major histocompatibility complex, class II, DM alpha)
- SCRN1 (secernin 1)
- COPB2 (coat protein complex I subunit beta 2)
- BABAM2 (BRISC and BRCA1 A complex member 2)
- PARP2 (poly(ADP-ribose) polymerase 2)
- ZNF451 (zinc finger protein 451)
- GRB10 (growth factor receptor bound protein 10)
- JPT2 (Jupiter microtubule associated homolog 2)
- INTS3 (integrator complex subunit 3)
- BBS4 (Bardet-Biedl syndrome 4)
- ATP6V0A2 (ATPase H+ transporting V0 subunit a2)
- SESN1 (sestrin 1)
- SPEN (spen family transcriptional repressor)
- IKBKB (inhibitor of nuclear factor kappa B kinase subunit beta)
- CCDC85B (coiled-coil domain containing 85B)
- ERN1 (endoplasmic reticulum to nucleus signaling 1)
- ATF7IP (activating transcription factor 7 interacting protein)
- NRF1 (nuclear respiratory factor 1)

Set: CPC001 PC3 6H-cyclosporine-10.0
